Set: AF-87-II41_1uM
Species: Homo sapiens
Database: Harmonizome dataset NIBR DRUG-seq U2OS MoA Box Gene Expression Profiles
Description: Dose=1uM, N-(p-Amylcinnamoyl)anthranilic acid, Phospholipase A2 (PLA2) Inhibitors;TRPC6 Inhibitors;TRPM8 (TRP-p8.  CMR1) Antagonists;TRPM2 Antagonists targeting TRPC6, TRPM2, TRPM8, PLA2G10 (Novartis, 5353376)
Link: https://pubchem.ncbi.nlm.nih.gov/compound/5353376
Set type: drug perturbation
Association: gene-drug perturbation associations by differential expression of gene following drug perturbation
Measurement: gene expression by RNA-seq

Increased expression (12):
- APRT (adenine phosphoribosyltransferase)
- COX7C (cytochrome c oxidase subunit 7C)
- NME1 (NME/NM23 nucleoside diphosphate kinase 1)
- RPL23 (ribosomal protein L23)
- RPS15 (ribosomal protein S15)
- SSR4 (signal sequence receptor subunit 4)
- LSM7 (LSM7 homolog, U6 small nuclear RNA and mRNA degradation associated)
- HSP90AB1 (heat shock protein 90 alpha family class B member 1)
- CISD1 (CDGSH iron sulfur domain 1)
- VAPA (VAMP associated protein A)
- KDM5B (lysine demethylase 5B)
- CSNK2B (casein kinase 2 beta)
